Gene list: GCAT
Organism: Homo sapiens
Source: Harmonizome dataset CM4AI KOLF21J CRISPRi Gene Perturbation Atlas
Set type: gene perturbation
Association: gene-gene perturbation associations by differential expression of gene A following perturbation of gene B
Measurement: gene expression by RNA-seq
glycine C-acetyltransferase. The degradation of L-threonine to glycine consists of a two-step biochemical pathway involving the enzymes L-threonine dehydrogenase and 2-amino-3-ketobutyrate coenzyme A ligase. L-Threonine is first converted into 2-amino-3-ketobutyrate by L-threonine dehydrogenase. This gene encodes the second enzyme in this pathway, which then catalyzes the reaction between 2-amino-3-ketobutyrate and coenzyme A to form glycine and acetyl-CoA. The encoded enzyme is considered a class II pyridoxal-phosphate-dependent aminotransferase. Alternate splicing results in multiple transcript variants. A pseudogene of this gene is found on chromosome 14. [provided by RefSeq, Jan 2010] (NCBI Entrez Gene Database, 23464)

Increased expression (282):
OTOA, ANGPT4, VIT, OR2A42, EMC8, LEP, KLK4, CD38, PAPOLB, TULP2, BATF2, MAMDC4, S1PR1, C2orf80, DAPL1, CCDC9B, ZNF492, GABRB2, SETSIP, YAF2, OXLD1, UPK3B, SNORC, HBEGF, ALOX15,
GAB3, VEGFD, GTF2IRD2, NRG4, NYAP2, RENBP, FGF20, CD96, PDE6A, NAPSA, ZNF597, PDE6C, HMGCLL1, DNAI1, ZNF99, SLC22A10, P2RY2, P2RY8, KLHL35, PLVAP, SRL, OXCT2, SBK2, DNAI2, SACK1A,
TRIM72, SLC5A10, UBE2W, TRPV5, ARSI, ADAMTSL5, ATF7, LRRC10B, DPPA3, SPINK13, LRRC61, NCCRP1, MMP20, CROT, C6orf58, SLC26A1, IGFL2, CYP2A13, PLIN1, NCMAP, TSGA10, NFAM1, UGT1A8, ELMO3, PEAR1,
MCM7, GSTM2, PERM1, ACOT12, REDIC1, FMO5, PLCZ1, CEACAM7, LMNTD1, TMPRSS3, PROZ, OR1C1, ASB4, FCMR, MYL10, IMPG2, SMTNL2, MAGIX, PRDM7, OR2T8, TCERG1L, DRC5, LRRC8C-DT, NOTCH2NLB, LOC122526780,
ZNF593OS, LHFPL7, CFAP299, DERPC, NIBAN3, HIKESHI, PNMA8B, AKAP19, CCER2, AHNAK2, STRN4, LTB, IL6, CXCL16, CATSPERD, CBLN3, OR8D4, CDC37L1, IRF5, LGALS7B, STAR, PCDHB11, TNFSF13B, MAP1LC3C, OAS3,
RLBP1, SLAMF6, TBX6, ASIC3, IL1RN, IL1R2, CAPN8, ALG10B, SLC10A1, CDKN2A, CCR9, CCR4, PIWIL3, FAM186A, PRR18, PRRT4, KLRF1, ATP13A5, NPPA, KRT222, FAM222A, ANKRD63, HSPA1L, CDHR4, TBC1D10C,
ERICH6B, WFDC1, HPX, SLC47A2, SC5D, GTF3C1, IRGM, FAM209B, PKHD1L1, HHATL, AQP7, EBF2, EBF3, PRKACG, RGS11, TUBA8, OR56A1, SUPT20HL2, NLRC3, AMIGO1, EFCAB7, EFCAB9, BTNL3, BTNL9, ETNPPL,
TLR10, ODF1, RSPH10B, UBA3, INCA1, ATP10B, PLCD3, LYPD5, NFYA, TMUB2, ADGRL4, GPR146, PLA2G2C, SKA1, MKRN2OS, SFTA2, VMO1, UBL4A, SCNN1B, TAPBPL, ENTPD3, SHISA8, SYNPO, VWA7, IL19,
SEC14L3, PCDH17, GRIN3A, SIAH3, SFRP5, CDRT15L2, ZNF843, CFAP47, ABCB1, CCDC178, MPZ, MRGPRX3, MNX1, ZNF404, GPR179, BPTF, ANGPTL4, ANXA9, ADAM20, PPP1R3C, ZPLD1, CELSR2, GALNT11, CD86, ANXA2R,
OR52A1, MPL, BMP3, PTGS2, PRELID2, ATP1A4, SP3, ITIH2, RTP1, ABCA4, FAM9B, SGCG, SCIN, HOXB1, TRPM5, ADM5, ACBD3, BAG2, NTSR1, AGR2, CDON, ANKRD62, FCN3, PCDHGB5, HSF4,
TMEM150B, PLA2G4E, PMP2, ECE2, MAP2K3, BCKDK, EPO, ROM1, ZNF648, CYP2C19, NPAS4, MAPK15, PLGLB1, ZCCHC3, RPP38, VAT1L, GGCX, POLL, SYNE1, PRR5L, HDAC4, RPS6KA6, PDSS2, CSNK1D, BAG1,
ZMYND11, MPP2, MED16, SLC5A3, PUS3, TAF9, CCN2

Decreased expression (112):
RAPGEFL1, SLC14A2, NRM, TMEM200C, PNPLA6, SLC47A1, TM7SF3, XG, PNCK, NUDT4B, MEI4, OR3A2, AMZ2, TIMM10B, ST3GAL5, ABHD14A, NANOS1, INHBA, NME4, SACK1G, KHDRBS1, TAOK2, KBTBD11, RHBDL2, RRN3,
ADAMTS4, APLN, HEATR6, PKP3, BTN1A1, LSM2, TINAGL1, CRB1, BTK, OR2A7, IRF4, ACSL6, ANO1, GOLGA6L10, ARVCF, ETFDH, SEPTIN1, SHLD2, STUM, PHB1, CCDC163, NBPF14, PP2D1, CCDC194, AKR1D1,
PEX12, SMARCA4, TMEM234, CCDC121, ZNF862, VPS54, MRPL33, RECQL4, CFAP90, HPCA, BAIAP3, COL28A1, GNG4, ACSM6, SFN, PURA, GABRG1, MCRS1, ZNF823, POLI, LRRC43, ERICH5, EEF1A2, VWF, EPHA5,
CUZD1, COX6A1, OAZ3, KLF5, CDHR2, ADGRA3, CFAP52, KIF11, CORIN, GRIN2C, TCEAL2, PRR22, ZNF695, C12orf42, HIRIP3, DTNB, C14orf39, ADAMTS20, OTX1, LCA5L, GPRASP2, NPIPA7, VAMP4, TSC22D1, CPQ,
RBM14, ACADM, PSMD2, RPL36AL, G6PC3, OLFML2A, GCAT, HNRNPH1, UQCRC2, URM1, TNS3, PHPT1
